Cell-essential genes in SJNB-10
Homo sapiens, BioGRID ORCS

Genes with a Scaled Bayesian Factor (BF) greater than 0 were identified as fitness genes (hits) for this cell line in this CRISPR screen. The modified BAGEL analysis computed gene-level BFs by the sgRNAs by averaging them instead of summing them. A 5% FDR threshold was used.

Cells: SJNB-10 (Neuroblastoma Cell Line)
Setup: Timecourse, 14 Days
Phenotype: cell proliferation
Library: Human CRISPR Library v.1.1 (CRISPRn, knockout, Cas9)
Format: Pool, negative selection
Genes scored: 17995
Analysis: BAGEL
Hit criterion: Score.1 (Bayes Factor) > 0.0
Study: Behan FM (2019), PMID 30971826

Hits (864):
VCY, USP17L5, TBC1D3F, SNRPG, RSL24D1, RPS4X, RPS28, RPL5, RPL34, RPL23A, RPL15, RGPD6, POLR2B, NPIPA5, LCE1E, RPS8, NOP16, RAN, CSE1L, RPL32, RPS7, RPS3, VCX, SNRPA1, RPL37A,
TERF1, RPS27A, PUF60, H2BC3, EEFSEC, ASCL1, GPX4, RCC1, RPL18A, VCX2, RPS21, CDC27, POLR2K, RPL17, RPS12, RPLP1, POP5, IMP3, SF3B5, RPA3, WDR43, RPL7, EIF4A3, LSM3, LSM7,
RPL36, SNU13, PSMA6, RPL3, YBX1, DTYMK, SF3A3, SARS1, SF3B6, SNRPD3, PRELID1, RPL36A, POTEM, SNRPD1, SS18L2, PLGLB2, SF1, UBE2M, SNRPF, XAB2, PRAMEF6, TOP3A, CSNK1A1, CPSF3, KIF23,
RPL6, NOP58, DHDDS, RPL13, ATP6V0C, CCND1, GPN2, UBL5, USP39, RPS11, EFTUD2, EIF6, YARS1, RUVBL2, RPL19, RPL8, CKAP5, PRAMEF5, RRM1, RPS19, WDR1, PSMA3, VDAC1, TOP2A, SRSF3,
CCNK, RPLP2, DDX56, LUC7L3, RPS23, EIF3B, CENPA, CDC7, NEDD1, RPL27A, ABCE1, WDR33, RPL24, RABL2A, ALG1L1P, SRSF7, POLD1, SMU1, SF3B3, TINF2, PRELID3B, LDHA, ORC6, KRTAP5-10, POLR1F,
DKC1, DYNC1I2, XRCC6, SAE1, USP7, RPS5, PRPF19, MAD2L1, GTPBP4, MCM2, CENPM, ARL2, PPP4C, RBBP6, AURKB, RAD51C, PGAM4, RBMX, RPL30, PAK1IP1, LYRM4, CTDP1, ALG2, GINS1, RPL18,
MED20, KIF11, KNTC1, TSR2, LSM5, NXT1, VRK1, FAU, TPX2, PTPN11, OGT, PSMD11, ATP6V0D1, ISL1, PLK1, UPF2, EIF3F, RPL21, ILF3, RPL31, NEDD8, EIF3A, PSMC2, PCNA, PSMB3,
NAT10, WDR18, PHF5A, RPL10A, RHOQ, WDR77, NIFK, PHB2, EEF2, DEFB103B, SF3B2, THOC2, DUT, SART3, ERH, POLR2C, TYMS, PSMB5, FAM86B1, POLA2, SOD2, PDCD6IP, SUPT16H, RPL11, SNRPE,
ERCC3, TSLIG1, GRWD1, PSMA7, RPL12, EXOSC3, PAFAH1B1, PRMT1, SMC4, SPC25, PRPF38A, DARS1, NARS1, RPL23, RPL13A, DAD1, ANAPC10, RASA4, METTL16, ZNHIT2, IGF1R, RACK1, RAMAC, SDHC, CDC20,
GINS2, NOP56, MAK16, CCT8, H2AC14, AK6, IFITM3, POLR2A, CLP1, 729574, HNRNPL, POLR3A, RACGAP1, INCENP, LTO1, NSF, RPL7L1, POLR3B, TRMT112, ATP6V1A, QARS1, SRSF1, RPS14, PSMA1, LAS1L,
UBTF, COXFA4, EFL1, EIF2B2, PPWD1, GMPS, EIF5A, LSM2, RRP9, PRPF38B, AAMP, TTC27, PSMD2, EIF2B4, H2BC7, RPP38, COPS6, ESPL1, MAT2A, HMGCS1, NUBP1, PLK4, SACM1L, RABGGTB, WEE1,
ISCU, DDX21, RPL14, MDN1, ERCC2, HEATR1, HNRNPK, NAIP, SNRPD2, RTF2, NSA2, HJURP, TRAPPC3, RPS20, PPIL2, NCBP2, TXNL4A, YRDC, CENPE, RSL1D1, RRN3, ACTR10, DDX54, PMPCB, KRTAP9-4,
PWP2, PSMB6, RPS18, GSPT1, PRMT5, TTC4, THG1L, PSMB2, MED11, XRCC3, TUT1, BIRC5, VCP, MCM7, TUBA1B, MRGBP, CHMP2A, COPB2, HSPA9, MED28, NIP7, H2BC15, DHX33, INTS11, DEXI,
SRBD1, DHX37, RPL26, RTEL1, RPA1, NOP9, UBB, ATL2, RCL1, TRAPPC8, FARSB, KRT86, SLC25A38, UBE2D3, EIF2B5, UTP20, TOP1, NCBP1, PDPK1, CARS1, NRF1, MCM5, HDAC2, UTP15, CDC16,
RNMT, COPB1, RBM17, SMC5, CWC22, RPS9, SNW1, CMPK1, TICRR, RPS15, DCTN4, EIF3D, ABCB7, RPS13, TUBGCP3, CDC45, SEH1L, BCLAF1, NPM1, CIAO2B, CLNS1A, RFC5, CHEK1, SMC6, BUB3,
SSU72, POLR2F, COPS5, RBBP4, HAUS4, CDK11A, PSMB4, GNL3, PSMC3, PSMD12, EIF2B3, EEF1B2, H2AC15, TRAPPC2, FCF1, MFAP1, WDR55, SUPT6H, ZPR1, ATP5MG, RPS24, GGTLC2, H2AC16, IPO13, CRCP,
DDX10, RPSA, TRNT1, SAP18, GTF2H2C, DHFR, PSMG4, SNRNP70, PRAMEF11, TMEM183A, GARS1, CENPW, RRP7A, NCAPG, LCE1F, RBMXL1, NAA50, PPP2R1A, DDX47, SEC13, DSCR4, GMPPB, LIAS, RPL35A, EAPP,
ATP6V1B2, ATP2A2, PCF11, DBR1, PSMD6, SNRPB, CAPZB, RPA2, DYNLRB1, RPS6, RHEB, NOL6, CHAF1B, H2BC4, DDX20, COPZ1, PHOX2A, WDHD1, RAD51, SEC61A1, RRM2, PCID2, MARS1, CDIN1, NUS1,
MCM6, SPOUT1, GTF2A2, GTF2B, SBDS, SFPQ, NOL9, CDC123, SOD1, U2AF1, THOC3, VCF2, TCP1, ELOB, TXNL4B, NAA20, YKT6, PRIM1, RBM25, SSRP1, WDR82, SRP19, IRS2, NUFIP1, GINS4,
OSGEP, HAUS7, EIF3I, NUP50, CFL1, CTAG1B, TUBE1, CRNKL1, PSMB1, MPHOSPH10, UBA52, CDC23, COPA, NPLOC4, PRPF8, PSMA2, SF3A1, CIAO3, LARS1, DCTN2, ACTL6A, RPL35, LCE3D, SRSF2, IGBP1,
PNO1, CSTF3, EIF4G2, PLRG1, WDR70, DDX18, HYPK, UFD1, XRCC5, RPL26L1, PES1, CDK9, LCE2A, PDCD2, SNUPN, MRPL34, RPLP0, TFAP2B, EIF1AX, PPM1D, FNTB, CENPN, TOMM40, ANAPC1, CENPC,
SNRNP40, H2AC17, CDS2, ACO2, MEPCE, CDK1, EIF2S3, PSMC6, POT1, PSMD14, EIF3CL, ATF4, PMF1, TUBA1C, RNF20, ZNF705D, GOLGA6B, LSM4, BYSL, DUXA, BCAS2, BMS1, CEBPZ, MIS12, KRTAP5-6,
WDR75, UBE2I, RPL28, TRIM49D1, FARSA, XRN2, SMC2, MED6, NMD3, KRR1, TTC1, PRB4, ETFRF1, RPL27, NUCLEOLIN, CCNA2, USP5, PLEKHM1, GTF2E2, PHB1, RPL22, POLE2, EIF3M, PSMC4, TFIP11,
SPCS3, CDK7, SMC1A, MED18, FNTA, CA5A, GABPA, POLR2L, CDC6, NUDT21, HARS1, RPF2, EEF1A1, AQR, PSTK, OTUD5, SNRNP27, NRDE2, VARS1, SRRM1, IPO11, SPDL1, PWP1, CINP, UBA2,
MZT1, CFAP298, NDC80, DDX27, PMF1-BGLAP, SKP1, UBE3D, PKMYT1, CHMP4B, RBM22, SRSF11, POP1, RPAP1, VHL, MVK, ELP4, POLR2H, EIF1, PTPN23, TTI1, EXOSC7, UXT, DMAP1, HAND2, MAD2L1BP,
CDK6, CCT6A, UBA1, LONP1, HCFC1, DDX49, DIMT1, MRTO4, PNKP, SIN3A, NLE1, VOPP1, NAPA, VPS25, WBP1, CCT7, EXOSC8, NCAPG2, FDX2, BRF1, CDC5L, RPF1, TIMELESS, EIF4A1, UROD,
SYMPK, NAPG, OIP5, THOC7, TRAPPC1, FAM25A, PNN, HAUS5, ZBTB11, YAE1, CPSF2, BCCIP, TBCD, TRRAP, PPP1CB, EXOSC9, NOPCHAP1, CTNNBL1, H2AC6, DGCR8, NUTF2, MCM3AP, NUP88, GRAP, SUZ12,
DPH3, SRRT, RINT1, AFG3L2, RFC3, PSMD3, TEX10, EIF5AL1, WDR36, MCM4, MED27, INTS9, DHX15, ELOF1, LCE1A, TMA7, HMGA1, RFC4, DONSON, U2SURP, NHLRC2, TP53RK, NDUFAF8, PSMB7, HNRNPH1,
POLR2D, ORC5, CHMP3, TUBGCP4, MCM3, KRTAP9-6, EPRS1, PLA2G4B, TUBG1, LCE2C, PISD, RFT1, TSG101, DNAJC8, IFNA1, TBL3, CCDC59, NHP2, WARS1, TSR1, DYNC1H1, CLEC18B, MYCN, CIAO2A, TARS1,
SNAPC3, EIF3H, CHMP7, MAGOH, TIMM10, EXOC1, PRR13, KARS1, ACTR1A, RMP64, RNF113A, TXN, SDAD1, LAGE3, PMPCA, RLIM, RSPH10B2, HNRNPC, GTF2E1, GEMIN7, NOMO1, NDUFC2-KCTD14, POLR1B, PTMS, ZNF407,
GNL3L, GNB1L, PCBP1, KAT8, DHX36, ABRAXAS1, PRP4K, SETD1A, UTP6, POLE, NDUFB3, GPKOW, MCRS1, F8A3, NDUFB9, DHFR2, SNAPC4, PRPF40A, PPIA, H2AZ1, EXOC3, RRS1, GABARAP, H2BC6, CIT,
RNF103-CHMP3, NOL12, SNAPC1, DDOST, FXN, BUD23, RBM14, CHCHD4, MED31, NCAPD3, H2BC9, TOPBP1, ELP1, DCTN5, NCAPH2, TCOF1, ELL, KRTAP5-1, GOLGA6A, RPS2, CEP192, URI1, CUL3, NUDC, TUBGCP6,
GRB2, RUVBL1, MAX, POLD3, AP2S1, CST4, AKR1B15, TSEN2, SRPK1, UTP4, SMARCE1, MMS19, TAF1B, RANGAP1, ALG1, RPL4, HSPD1, ACTR2, TAF6, URB1, PHOX2B, USPL1, SKA2, ELP6, SEPSECS,
PPIL4, ZNF706, USP37, SUMO2, NUP160, IL9R, CDC73, MSTO1, FECH, LIMS3, PPCS, SNAPC2, SYT15, HTATSF1, HMGCR, SLC25A5, KRTAP5-11, EIF2S1, POLR3H, NKAP, TYRO3, KRTAP21-1, HAUS6, MRPS21, OSBP,
DEFB103A, POLD2, MRPL17, FBLIM1, MED30, NDUFA11, GEMIN8, TOMM22, KRABD4, ZNF492, MYBBP1A, SSX3, CDC26, CYCS
